Gene set: BRD-A20126139_MEDRYSONE_VCAP_6.0_h_10.0_um
Species: Homo sapiens
Database: Harmonizome dataset LINCS L1000 CMAP Signatures of Differentially Expressed Genes for Small Molecules
Set type: small molecule perturbation
Association: gene-small molecule associations by differential expression of gene following small molecule perturbation
Measurement: gene expression by L1000 assay

Increased expression (28):
DPEP1 CSRP2 EZR SFRP1 GLRX TUBB2A 1060P11.3 COL15A1 ATP6V1D PCK1 MXRA5 SCGB1D2 HBE1 VEGFA ANPEP SCGB2A1 ALDOB NLRP2 PLIN2 SLC26A2 CAP2 FOXO3 TCF4 TIPARP EPB41L3
H4C3 XIST AZGP1

Decreased expression (40):
CORO1A, DHCR24, SPR, SLC7A1, RSL1D1, WASF3, TLE1, ALCAM, ZMYM2, TM4SF1, FLNA, LMO3, JAG1, CCT6A, TSPAN8, MYC, TIMM9, ADGRE5, MTHFD2, ATP8A1, EPS8, TENT5A, ENOPH1, LAMB3, NPY1R,
GSPT2, ENC1, PUS7, GRSF1, MMP7, ODC1, CDK4, EBNA1BP2, HSPH1, ANOS1, CADM1, CDK6, HNMT, IGFBP3, CSRP1
